# CPC012 VCAP 6H-BRD-A43155244-10.0

Organism: Homo sapiens
Source: Enrichr library LINCS L1000 Chem Pert
Set type: genes differentially expressed after treatment with a drug or compound
Resource: https://clue.io/

Up-regulated or higher (54):
- ERLIN1 (ER lipid raft associated 1)
- H2AC11 (H2A clustered histone 11)
- AKAP8L (A-kinase anchoring protein 8 like)
- APOE (apolipoprotein E)
- CACNA1D (calcium voltage-gated channel subunit alpha1 D)
- COL11A2 (collagen type XI alpha 2 chain)
- C6orf62 (chromosome 6 open reading frame 62)
- STK10 (serine/threonine kinase 10)
- FOXC2 (forkhead box C2)
- HEMK1 (HemK methyltransferase 1, mitochondrial release factors N(5)-glutamine)
- HSP90B1 (heat shock protein 90 beta family member 1)
- FN1 (fibronectin 1)
- BFSP2 (beaded filament structural protein 2)
- ALDOB (aldolase, fructose-bisphosphate B)
- HSPH1 (heat shock protein family H (Hsp110) member 1)
- ANKRD36BP2 (ankyrin repeat domain 36B pseudogene 2)
- AASS (aminoadipate-semialdehyde synthase)
- CRY2 (cryptochrome circadian regulator 2)
- EML3 (EMAP like 3)
- RBM15B (RNA binding motif protein 15B)
- NREP (neuronal regeneration related protein)
- C11orf71 (chromosome 11 open reading frame 71)
- CRTC3 (CREB regulated transcription coactivator 3)
- ZNF10 (zinc finger protein 10)
- MNAT1 (MNAT1 component of CDK activating kinase)
- HFE (homeostatic iron regulator)
- CENPC (centromere protein C)
- FAM168B (family with sequence similarity 168 member B)
- PTK2B (protein tyrosine kinase 2 beta)
- CDHR1 (cadherin related family member 1)
- P4HA2 (prolyl 4-hydroxylase subunit alpha 2)
- KLHL21 (kelch like family member 21)
- ZNF586 (zinc finger protein 586)
- REG1CP (regenerating family member 1 gamma, pseudogene)
- NR0B1 (nuclear receptor subfamily 0 group B member 1)
- SMC1A (structural maintenance of chromosomes 1A)
- ADH5 (alcohol dehydrogenase 5 (class III), chi polypeptide)
- DHTKD1 (dehydrogenase E1 and transketolase domain containing 1)
- FNBP1 (formin binding protein 1)
- AMZ2 (archaelysin family metallopeptidase 2)
- ATP5MG (ATP synthase membrane subunit g)
- ATP2B2 (ATPase plasma membrane Ca2+ transporting 2)
- PRCP (prolylcarboxypeptidase)
- MAP3K7CL (MAP3K7 C-terminal like)
- RAB27A (RAB27A, member RAS oncogene family)
- ARRB2 (arrestin beta 2)
- EI24 (EI24 autophagy associated transmembrane protein)
- BSPRY (B-box and SPRY domain containing)
- CCL25 (C-C motif chemokine ligand 25)
- PHGDH (phosphoglycerate dehydrogenase)
- MELK (maternal embryonic leucine zipper kinase)
- C5 (complement C5)
- DICER1 (dicer 1, ribonuclease III)
- CLN3 (CLN3 lysosomal/endosomal transmembrane protein, battenin)

Down-regulated or lower (22):
ABCE1, AKT1, ALDOA, ARSD, ASAP2, ATP2C1, BCL6, CACNA1A, CENPS, EYA2, FFAR2, GINS1, IGHM, IL16, IL21R, IRF5, KBTBD2, KRT31, NRP1, PLEKHH3, SMNDC1, YRDC
